# A549 PCI-34051 1ΜM 72H

Organism: Homo sapiens
Source: Enrichr library Sciplex Drug Perturbation Signatures 2025
Set type: genes differentially expressed after treatment with a drug or compound
Resource: https://jaspar.elixir.no/

Up-regulated or higher (500):
USP53, TACC1, EPHX1, BPTF, KLHDC10, TGFBR3, SIRT2, SERPINE1, VPS13A, AKAP1, EGR1, AKR1B1, UEVLD, COMT, BHLHE40, LLGL2, CARMIL1, GPCPD1, SEC23A, MAML3, SLC44A1, MKLN1, CPPED1, TGIF1, NFE2L2,
N4BP2L2, ABCC2, NECTIN2, GRAMD1B, LMBR1, TNFSF15, ATL2, GCLM, SNX25, ZDHHC2, AFTPH, TNS3, CNTNAP3B, ZFP36L1, PLCD3, CFAP97, ACTR2, SLA2, SESN2, PSME4, ETF1, AUTS2, PICALM, TBC1D5, SSH2,
SMAD2, TNRC18, AGFG1, RALGAPB, PTPRM, PRKN, WWP1, RAB6A, METTL16, LITAF, TXNRD1, FHIT, SLC39A11, ARHGAP26, GFPT1, RAB7A, SH3RF2, FER, ZKSCAN1, ECHDC2, CDK19, DPY19L3, ABLIM1, CUX1, CRTC3,
SERPINA2, DOCK6, BICDL1, RERG, GRK5, RAB11FIP3, ARL15, RIMKLB, GRN, PCDHB16, CP, VPS8, DENND1A, ARID2, CALU, MAPK8, PUM1, FBXO33, FBXW4, S100A4, ATP6V0A1, NQO1, DNAH14, CTSD, ITGB5,
PELI1, CPEB2, MAGI2, TRIM66, APP, PPP1R9A, MNAT1, AHI1, HGD, NEDD4, LINGO2, OTUD5, LPP, MAP4K4, MYO15B, PAPPA, SLC35F3, PNPLA6, MAP2K5, GALM, DHRS3, TFDP2, NCEH1, SETBP1, NPC1,
CAMK2N1, SEPTIN6, PACS1, THRB, KYNU, ZNF623, FBXO22, BLVRB, RHEB, INTS6, RDX, TBC1D15, ARHGAP18, PHYKPL, FRMD3, CDK12, TRIB3, HIF1A, KTN1, ETNK1, CACNA1D, NFAT5, BCAS3, GNE, FAM114A1,
CPEB4, RHOT1, PTGR1, ASPSCR1, BCL2L1, AKR1C1, STYXL1, PCMTD1, UBASH3B, NINL, ZNRF1, JUP, GPC6, PTPRK, PHGDH, NR4A1, FNBP1, ITGA2, ATOSA, CYRIB, SCN9A, HDAC8, PTPN12, SYT1, SHLD1,
FBXL18, MED15, SCD, FRY, SLC1A5, SUMF2, XPR1, SPINT2, LDLR, TP53BP1, HSDL2, THSD7A, LIMA1, NAPEPLD, ASCC2, ALG13, LRMDA, ATXN1, TPD52L1, TAPBP, DNAAF9, IER3, CHGB, FBXL17, TAF15,
AIMP2, FCHSD2, LURAP1L, RAPH1, PLPP1, RAP1B, CAPN8, WDR7, YAP1, EFR3A, GRB14, IRAK2, TNRC6B, RGS17, MFF, USP40, PIR, MYO9A, IARS1, MAP3K5, NSUN6, STX1A, SPPL2A, PCED1B, IDH1,
TMEM192, TMEM164, TPM4, SLMAP, RNF213, ARHGAP22, PM20D1, NR5A2, CEP120, SLC16A5, CPLANE1, RAB11FIP1, GNB5, ELMO1, OSER1, RTN4, FBXO11, CEP95, WWOX, GOLM2, SLC7A11, ZBTB1, ABCC4, BAIAP2L1, NFIB,
STAT3, CNTN1, XPO1, VMP1, MAP3K10, UGDH, SIDT1, ZNF518A, LRPPRC, NOSTRIN, DOCK4, MCPH1, EPS15, GLS2, PTP4A2, NUAK1, HERC4, GOLGA3, PTBP3, FGD6, CDC42BPA, TNFRSF10B, SPG11, PPP3CC, UBE2H,
MTHFD1L, UBE2B, ATXN3, LRP10, TMBIM6, TAX1BP1, TMC7, POC1B, COL4A5, PRKRIP1, KPNA1, LRP12, TMEM230, VSIG10, SMOX, ZBTB7A, UTRN, MUC5B, TANC2, CYB5D2, ARL4C, VPS13C, CRLF3, CSNK1D, MAPK6,
ANKRD44, HIP1, CEMIP2, LIPH, ACSL3, SLC30A5, SLC7A6, BMPR1B, CCDC40, TTC39C, PDE8A, ANKS1B, DAPK2, ANK3, LRRK2, AMN1, SPATA6L, TRIM44, EPC1, CST1, TXN2, STAT5B, UACA, AMIGO2, CKAP4,
MVP, SUPT6H, AFF1, UBXN4, APPBP2, PAQR5, EGFR, CUEDC1, CREBRF, GPRC5A, TCP11L2, RPRD2, PTPRF, PON2, BMERB1, DPYSL2, ARHGAP9, PPARG, ZCCHC7, FAF2, CCNY, RDH10, TMEM65, CDK13, SLC38A2,
TBC1D8, HECTD2, DOCK5, CCDC91, YLPM1, COL4A3, ZNF148, RABGAP1, TRIO, PRDM10, CNTNAP3, KANK1, MYO18A, SQSTM1, TTC28, LGSN, CYTH3, CLIP1, DHX32, MDM2, DAPK1, SMURF1, NT5C2, NR1D2, TMEM131,
NRG1, SLC35B4, PSMD5, SNX9, FBXL20, BMPR1A, AVPI1, SYNJ2, NEBL, PLCXD3, SERPINB1, GNPTAB, TCP11L1, SERINC5, MGLL, ERRFI1, CAMK2D, REEP3, EAPP, PATJ, CST3, ANKRD17, ADIPOR2, ARB2A, AKT3,
H2AC6, PLEKHA5, MAP3K13, B4GALT1, PSME3IP1, TMEM41B, ANKRD13C, TBC1D4, ATP1B1, PLOD2, TIPARP, PRPF8, PHC3, TFPI, RABGEF1, PPP1R21, HSPA9, CAMKMT, CLIP2, FBXW7, CLIP4, CTNND1, FOSL1, ST3GAL5, CNNM1,
ARHGAP5, TACC2, ENOSF1, ZMAT4, TGFB2, ABCC3, TRAPPC9, ATXN2, EIF4G3, TOM1L2, AOPEP, TCTN3, SREBF2, TFB2M, NTN4, GARRE1, OPHN1, BCAP31, ARHGEF28, MFSD6, ITGAV, DNAJC7, MAPK8IP3, TNPO1, SOS1,
STK38, FCGBP, PLCB1, SMIM14, MACROD2, RALGAPA1, ZBTB20, PAWR, HEATR5A, AFF4, LRP1B, LTBR, DMGDH, CTNNB1, LGALS12, PGRMC2, LDLRAD4, RNF217, ITCH, RAPGEF1, PPP2R5C, SLC7A5, MLPH, RNF145, ABCG1,
KIAA1671, KIFC3, COA1, MBD5, OGT, NUMB, ARHGAP42, TM4SF20, SMOC1, WDFY2, RORA, ZSWIM8, PAFAH1B1, GDF15, PERP, DNAJB14, GPX2, CLU, MIDN, BIRC6, LHFPL2, ADAM23, SLC2A13, POLDIP3, CHFR

Down-regulated or lower (499):
CBX5, RSL24D1, BRAF, GLIS3, ARNT2, SNAP25, MCM10, TPI1, SMC4, MUC5AC, AGPAT3, WDFY3, GTF2F2, RPS11, PTPN4, MYO10, MYO5C, ATG10, KIF18A, SPATS2, VRK1, PAK4, TALDO1, PPIB, TAGLN2,
FANCI, HSP90AB1, DPY19L1, COBL, TGFBI, SCAPER, RTTN, RBFOX3, BRCA1, SRGAP1, CANX, TRIM24, RBMX, COMMD1, TRAF3, EHMT1, NUCKS1, FAM13A, TSPAN4, SHCBP1, GABRB3, PDE4B, PFKP, YEATS2, TASOR2,
POLA1, RPL8, KRT18, SF3B2, PRRC2B, LDAH, RPLP2, AKR1C3, PDE10A, SYNE2, SETD5, RNF169, PDE4D, CAMK1D, RAB31, EXT1, TMEM161B, USP9X, RBM3, MPRIP, JMJD1C, SFMBT2, NRP1, HDGFL3, LARGE1,
SIPA1L3, PDIA4, OSBPL10, ELL2, ITSN1, CSE1L, PHB2, ADNP, LDHB, BICC1, CEP112, UBE2D2, POLK, FLNB, MYLK, YWHAE, SLC22A3, KRT81, DIAPH1, ELOB, VPS72, OSBPL9, WDR33, GSK3B, SEPTIN9,
RPS2, ASAP1, PDZD8, EVI5, NUMA1, PHACTR2, HMGCS1, CACNA2D1, SHANK2, CSGALNACT1, SEC11A, SNRNP70, TCF7L2, RPL27, EIF5AL1, PTCD3, MICAL2, PPM1G, NAP1L4, AREG, MLLT3, LIN9, RAD18, NOTCH3, TACC3,
KIF13B, UBE2R2, LARP1, RBL1, PIP5K1A, CDK6, B3GALNT2, COX8A, IQGAP1, GLYR1, DDX6, MAP7, NOP56, NCAPD2, MYADM, XRN2, MEIS2, PACSIN2, GNB1, GNAQ, DSTN, MKI67, LCLAT1, RSU1, TEAD1,
ERBIN, TOP2A, RPL14, UBE2K, ABL2, CSTF3, FNBP4, RPL35, ALDH3A1, UBTF, GABPB2, UTP20, PLD5, THRAP3, IMMP2L, BRWD1, HOOK3, ANXA1, AGAP1, PSMF1, CMIP, MACF1, NAP1L1, RNF43, TRIM33,
PLEKHA6, CCT4, CCND1, CENPF, PCM1, NTRK3, RNASE12, LARP4B, DDAH1, FANCA, POTEF, LIMS1, NR3C1, ASPH, RACK1, DNAJC5, IGFBP3, UBE2E2, HDLBP, ENO1, NR2C2, ACTN4, PBX1, FAM13B, SBF2,
GRAMD1A, NCAPG2, ZRANB3, MRPL13, TMSB10, MAP1B, FAM168A, LANCL1, CLINT1, GRB2, SLC2A3, GOLGA4, JARID2, EIF4B, HELLS, STMP1, BSG, WDR44, RAB1A, ACTG1, PUS7, CTNNA1, COG5, ATP5F1E, CALM1,
CDCA2, RAB33B, HMMR, TMOD3, PRKCA, COX4I1, B4GALT4, CHD4, DNM2, EEF2, EIF5B, PDS5A, RAB14, GPATCH8, DHDDS, SNRPB, LOC112694756, RPS8, ATXN7L1, FAF1, ENAH, PRRC2C, GTF2I, RAB28, SMIM44,
MICU1, PDCD11, FGFR1, ANXA2, VIM, TPR, WWC1, PPP4R1, MCM4, ANXA4, KATNBL1, BCL9L, SLC12A2, SND1, RASAL2, GPHN, SIN3A, ATG7, WDHD1, TUBGCP5, FARS2, GTF2IRD1, NCAPG, NLN, ATAD5,
HNRNPD, SCARB2, PKN2, BTRC, SEMA3A, EPHB2, U2SURP, PDLIM5, BOP1, XRCC5, RPLP1, DSPP, ANLN, MAP3K20, PARD3, MGST1, CCDC88A, DCBLD1, HSP90AA1, PTMA, BAZ1A, DLG1, UBE2G1, EZR, RHOBTB1,
OLA1, DEK, TCF20, NSMCE2, PBX3, CHCHD3, ATAD2, FKBP5, RPS14, ASPM, NPM1, GAPDH, UGGT1, GATAD2A, LGR4, RHPN2, AKAP12, MYO5A, RNFT2, PLCH1, KPNB1, THSD4, ROBO1, CENPP, FOXK1,
ALG5, ZSWIM6, HJURP, DGKD, RPS16, RAB10, LRIF1, TUBB, GNPDA1, KPNA2, AKR1B10, SLC3A2, PDIA6, HNRNPC, POLR1A, AGR2, TUBD1, TLN1, SUCLG2, AFG2A, PSD3, WWTR1, INPP4B, ARID4B, ARID1A,
CPLX2, PPP3CA, CHD7, CTBP2, PFN1, TPX2, KMT2C, PHF12, MPG, GGNBP2, MYH9, RPL11, VWA8, FLNA, UCK2, KARS1, CORO2A, ARMC8, UBAP2, PAPOLA, ACAP2, SKIC3, MORC4, MYO19, PPP2R5E,
DTL, PDIA3, IGF2BP3, TTC6, MLLT10, EIPR1, BRCA2, NAA38, NFIA, MCM6, ILF3, CASTOR2, PDE7B, FA2H, PDE3A, MYO1E, SLC25A43, VCAN, SENP6, CCSER2, CRIM1, NRCAM, DMXL2, RRBP1, HSP90B1,
ZNF146, GPR135, LMNA, ACLY, NAA50, BRIP1, ROCK2, FTL, SCARB1, KDELR1, MUSK, DENND5B, MEGF9, CLASP2, NIPSNAP1, MTA3, EIF4G1, MTDH, TGFBR2, FAM107B, ZMPSTE24, RABGAP1L, AKAP13, ATP2A2, MAGI3,
COX6B1, NPEPPS, ATP8B1, KIF3B, PHF14, POLR2B, DIAPH3, EPB41L2, PIAS1, PSMD1, HSPA5, PKM, PNPT1, RPS29, CEP128, WDR62, MTUS1, STK24, FTO, ZFR, RPL32, TSEN2, CDC42BPB, TMCC1, AKR1C2,
RCOR1, RSBN1L, DNMT1, TUBA1B, RPS6, EEF1D, USP34, PARPBP, LMAN1, PRKDC, KSR1, STK32B, EML4, GULP1, RRP1B, CSNK2A2, AVL9, MCU, ARHGAP11B, CERT1, PRR11, EZH2, DCBLD2, ANP32B, RUVBL2,
MDN1, DCAF10, ZDHHC14, ANAPC1, LDHA, VDAC2, MMS22L, KRT8, TKT, SF3B3, PTGES3, HIBADH, FADS2, SPTBN1, FGD4, ERC2, SRRM2, CSDE1, KIF18B, MED13L, LAMB1, ITGB1, BASP1, NOTCH2
